PIK3CA knockdown 96h HA1E
Homo sapiens, Enrichr library L1000 Kinase and GPCR Perturbations

Set type: genes differentially expressed after knockdown, knockout, mutation or overexpression of the named gene
Resource: https://clue.io/

Up-regulated or higher (300):
ACKR5, ACTL6B, ACTL7B, ADAR, AFDN, AFF2, AGAP2, AKAP1, ALDOC, ALX4, AMPD3, ANGEL1, ANKMY1, ANKRD1, ANKS1B, ANO3, ANOS1, APOH, APRT, ARHGEF11, ARMCX4, ARPC5L, ASB6, ASCL3, ASIP,
ATP1B4, ATP2B3, ATP5PD, BICD2, BPNT2, C22orf31, C3orf52, CACNA1B, CAPN10, CCDC85B, CCL7, CCN1, CCT8L2, CD1E, CD209, CDH15, CDH4, CDHR5, CDKL5, CEP250, CHAD, CHAT, CHCHD2, CHM, CHRNB3,
CIITA, CLOCK, CLTC, CMKLR1, COL19A1, CORO2B, CRYGA, CSNK1E, CSTA, CTNND2, CXCL2, CYB5R4, DAGLA, DCAF4, DCAF7, DCLK2, DCTN3, DLGAP2, DMWD, DNAAF1, DOCK5, DUSP21, ECE1, EEA1, EGR1,
EGR4, EIF4A2, ELK1, EMC9, ERC1, FABP1, FAM120C, FAM90A1, FBXW10B, FFAR2, FGF7, FGF8, FLJ11292, FLJ20712, FNDC8, FOXB1, GAPVD1, GAS8-AS1, GATA2, GEMIN7, GET1, GINS2, GLB1, GLP1R, GLTP,
GOLIM4, GPR32, GRIA3, GRM8, GSC2, GTPBP1, H2BC11, H4C7, H6PD, HACL2, HCFC1, HCFC2, HCG4B, HEATR3, HGC6.3, HMGN3, HS3ST3B1, HSD17B3, HTR2C, HUWE1, IGHG1, ING2, INVS, IRX5, ISG20L2,
IST1, ITGB3BP, KANSL3, KCNH1, KCNIP1, KCNJ4, KCNK13, KCNQ4, KDM2A, KEAP1, KIF17, KLHL12, KLHL22, KRT38, LATS1, LCMT2, LILRB5, LINC00652, LOC100130331, LOC100130741, LOC100131510, LOC100294145, LOC400084, LPAL2, LRRC3,
MAL, MAP2K7, MAP3K13, MAP3K19, MAST2, MC2R, MED25, MEPCE, MFAP1, MGC2889, MLNR, MOGAT2, MON1B, MRM1, MTTP, MYB, MYCNOS, MYH15, MYH7B, MYO7B, N4BP2L2-IT2, NCDN, NECAB2, NECTIN1, NEUROG3,
NKX2-5, NMI, NOAZFP, NOS3, NOSIP, NOX3, NRP2, NUP160, NUP188, NUP214, OASL, ODF2, ODZ3, OPRK1, OR10J1, OR2S2, OR7E24, PACC1, PAK1, PAK5, PCNX4, PDGFA, PDIA5, PDLIM1, PDPR,
PDX1, PFKFB4, PIWIL2, PKNOX1, PML, POLR2A, PPARG, PPP3CC, PRDM10, PRDM12, PRKAR1B, PRKY, PRMT2IP, PWP1, RAB14, RAB6A, RAB7A, RAD54L2, RARB, RBPJL, RCVRN, RFX1, RFXAP, RGR, RHO,
RIBC2, RPA4, RPL18, RRN3P1, RTF1, RUNX2, RYR3, S100A12, S1PR2, SCN10A, SEC24D, SGSH, SIGLEC5, SLC1A4, SLC35A2, SLC4A5, SLC5A7, SLIT1, SMCP, SMG6, SMG8, SNAP23, SNRPC, SNTB2, SOAT2,
SP1, SP140L, SPTLC2, STOML1, SYT5, SZT2, TAP2, TAS2R14, TBX1, TBX10, TCL6, TDRD1, TEX13A, TEX28, THTPA, TLL2, TMEM222, TMSB10, TNFRSF13B, TNPO2, TRAF4, TRBC2, TRPC4AP, TSR3, TTC22,
TUBGCP2, TUBGCP5, UBE2O, URGCP, VAV3, WNT1, WNT11, XK, XPO7, XYLB, YES1, YWHAH-AS1, ZBTB1, ZBTB40, ZC3H7B, ZCCHC14, ZFP64, ZNF224, ZNF274, ZNF384, ZNF41, ZNF484, ZNF550, ZSCAN32, ZZEF1

Down-regulated or lower (300):
AANAT, ABCA2, ABCD2, ABHD8, ACADVL, ACR, ADAM18, ADAM5, ADAM7, ADGRV1, ADRA1D, ALG12, ANXA7, ARPC2, ATG4B, ATP2B4, ATP6V1G2, ATXN3, ATXN8OS, BFSP2, BICDL1, BLVRA, BPESC1, BPY2, BRD7P3,
BSCL2, BTBD2, BTBD7, BTNL2, CADM4, CAMTA1, CCDC82, CCIN, CDC42BPB, CDSN, CHFR, CHGA, CHRNA6, CINP, CLCN1, CLSPN, CNGB1, CNOT9, COLQ, COPS8, CRISP1, CRX, CRYZL1, CSTF1, CUL5,
CYP7B1, DDR1-DT, DENND2D, DHCR7, DHRS12, DIABLO, DIAPH3, DLD, DLG5, DNAH2, DNAJB5, DNAJC8, DR1, DSCC1, DTNB, DTX4, DUS4L, EBLN2, EDDM3A, EDDM3B, ELAVL2, EPPIN, ESS2, EXOC6B, EXOG,
EYA3, FAM149B1, FAM204A, FBXO22, FBXO38, FBXO42, FCN2, FOXL2, FOXN1, FZD9, GJA5, GNAT1, GNB3, GPLD1, GPN3, GPX5, GRM7, GRTP1, GSTM2, GUCA1A, GUCY1B2, HABP4, HADHA, HAUS5, HFE,
HMG20B, HNRNPA3P1, HRH3, HSPA12A, HSPA8, HTR6, HUS1, IDI2-AS1, IL10RB, IL12RB1, IL9, INO80D, INSR, ITGAE, ITGB1, KDM4D, KIF24, KLF8, KLRG1, KRT23, KRT36, KRTAP5-9, L2HGDH, LBR, LCP2,
LHB, LMAN2L, LOC100287387, LRAT, LRCH1, LRIT1, LRRTM2, MAP3K12, MAPK1IP1L, MAPK4, MASP1, MEST, MFAP2, MID2, MON2, MPP2, MRPL19, MYG1, NAPG, NDUFAF5, NDUFAF7, NHERF2, NIN, NPY4R, NR2C1,
NTSR1, NUCB2, NXPH3, OBP2A, OR1A1, OR1F2P, OR2B2, OR2H1, OR3A1, OR7C1, ORC3, OSGIN1, OSGIN2, OXR1, PAMR1, PARN, PCDHB12, PCDHGB6, PCDHGC3, PCNA, PDE6H, PHIP, PLEKHA8P1, POU6F1, PPIL2,
PPM1B, PPP2R5C, PPP3CB, PPWD1, PRKCI, PRLH, PRORP, PRY, PSG11, PSG2, PSG4, PTGER3, PTPN9, PYCR3, QPCTL, RAB40A, RAD50, RAD51B, RASA3, RBM48, RBM4B, RFC2, RFX3, RGP1, RHPN1-AS1,
RIC3, RIT2, RPE, RPL32, RPL7, RPL7A, RPLP0, RPS12, RPS13, RPS23, RPS27, RPS29, RPS4Y1, RPS6, RPSA, RRP1B, RUNX1T1, SBSPON, SCAND2P, SCCPDH, SCLY, SCMH1, SDK2, SEC22A, SF3B1,
SIGLEC6, SLC12A3, SLC18A1, SLC22A17, SLC24A2, SLC25A21, SLC2A4, SLC66A3, SLC6A5, SLC9A5, SLCO5A1, SMARCC2, SMNDC1, SNRNP27, SNX13, SOCS6, SPAG11B, SPINT3, SPTB, ST7L, ST8SIA3, STEEP1, STUB1, SUPT5H, SYCP1,
SYNGR1, TACR3, TAF6, TAS2R7, TAS2R8, TBC1D29P, TBCE, TBX4, TCF12, TDRKH, TEF, TFR2, THAP9, TLR1, TMCO1, TMLHE, TPM1, TRBV10-2, TREX2, TRIM31, TRIM62, TRIP11, TRMO, TRPA1, TTC17,
TTTY2, TXNRD2, USP12, USP53, VAMP8, VPS45, VPS50, WDHD1, YBX3, YIPF1, YIPF4, YJU2, ZBTB7C, ZCCHC4, ZDHHC6, ZNF117, ZNF205-AS1, ZNF219, ZNF221, ZNF287, ZNF345, ZNF43, ZNF586, ZNF692, ZNF74
